Gene list: CPC013 PC3 24H-stock1s-03920-10.0
Species: Homo sapiens
Database: Enrichr library LINCS L1000 Chem Pert
Set type: genes differentially expressed after treatment with a drug or compound
Resource: https://clue.io/

Up-regulated or higher (40):
VAV3, CBFA2T2, AMZ2, CRY2, GHR, CEP72, DRD1, NAXD, TALDO1, EPS15L1, APOE, SMC1A, ARTN, TANC2, CORO1A, BATF, CHRNG, EP400, ATP1A1, PTK2B, PCLAF, GABRB3, KCNJ1, CACYBP, IGFBP1,
EIF1AX, APC, CDC14A, BRD4, RAP1GAP, CHRDL1, DLGAP1, PNLIPRP2, EHD1, DPM3, GADD45B, GNAI3, CRTC3, H2BC5, GYS1

Down-regulated or lower (10):
COX7A2 COX7B BCAR3 INHBE KLF15 AHCYL2 ANAPC5 IFNA14 NTRK2 CRB1
